Organism: Homo sapiens
Source: Enrichr library LINCS L1000 Chem Pert
Set type: genes differentially expressed after treatment with a drug or compound
Resource: https://clue.io/

Up-regulated or higher (32):
ACSL5, AHCYL2, AHR, ANGEL2, ANXA2P2, ASB4, ASPN, ATP2A3, ATRAID, DBP, FOXM1, FUT9, HACD3, HFE, IPO9, IRF5, JPT2, KBTBD11, KCNK5, LSM14A, MEAK7, MELK, NCAPD2, PKP3, PRDM16,
PRR5, PTPRJ, SNHG20, TAFAZZIN, TFCP2, TLE6, TM4SF1

Down-regulated or lower (47):
AAK1, ADGRE5, AGL, AGTR2, AKAP8L, ALMS1, APEH, APMAP, CD7, CDC14B, CDK1, CNOT6, CNPPD1, CPNE6, CRIPT, DNTTIP2, DRD1, EAF2, EIF4B, ELK1, ENPP1, EPHA3, ERLIN1, ESRP2, EVPL,
FRMD4B, HAB1, HNRNPH2, HNRNPL, HOOK1, ITGA8, LDLRAP1, NALF2, NPEPL1, REEP4, RPA1, RREB1, SERPINB13, SOX11, STX1A, TALDO1, TANC2, TMEM230, UBE3B, WNT6, ZSCAN5A, ZSWIM1

Set: CPC016 HEPG2 6H-ricinine-10.0
